Organism: Homo sapiens
Source: Harmonizome dataset LINCS L1000 CMAP Signatures of Differentially Expressed Genes for Small Molecules
Set type: small molecule perturbation
Association: gene-small molecule associations by differential expression of gene following small molecule perturbation
Measurement: gene expression by L1000 assay

Increased expression (215):
HMGCR, HRH1, SMAD3, IKZF1, CXCL2, EFHD2, MIR22HG, IER3, CXCL1, NFKB1, EREG, SOD2, AREG, HSPA6, DUSP1, WSB1, NFKBIA, CRIP1, SRRM2, REL, CXCL8, MCL1, ZCCHC2, CXCL10, C3orf52,
RYBP, IRF1, TEX10, EHD1, IFI6, SELE, SLC31A2, TACSTD2, TSC22D2, COL14A1, KLF6, PLAUR, LAMC2, H2BC12L, KLHL21, IFI27, MT1G, H3C10, H2BC5, PDGFRL, EGR1, SLC20A1, CD9, CCL20, ADAM17,
TSC22D3, ARID4B, FOXO1, CCNL1, NEAT1, SMURF1, H2AC6, BMP2, HEY1, CLK4, TNFAIP2, HES1, ARIH1, ACKR3, KLF4, DCLK1, SAMD4A, MLF1, EIF5A, PSTPIP2, ISG20, MYC, FOS, NR4A1, JUND,
DUSP5, SCPEP1, TOP1, INSIG1, JUN, DDIT4, MTSS1, LIF, ZFP36, TCF7L2, SDC4, WTAP, BTG2, RAPGEF2, BCL3, PLK3, PFKFB3, BRD2, SLC2A6, H4C8, KDM6B, KLF10, JUNB, PRDM2, CADM1,
RNF19B, NFATC1, SNAI2, FOSL1, CSTA, PER1, ZBTB43, FOXO3, HMGCS1, NFKB2, IL32, GBP1, NTRK2, CD55, IL1R1, F3, TIPARP, SLC30A1, ZC3H12A, LAMB3, ETS2, SMAD7, GPRC5A, FOSB, INHBA,
BTG3, MAFB, CHIC2, FHL2, 1060P11.3, AKAP12, CXCL3, DDIT3, GEM, NPC1, PTGS2, PHLDA1, RNF167, H1-2, SPEN, CFD, DUSP4, RSRC2, PCSK5, RELB, IL6, KCNK1, MT2A, TCIM, RLF,
CCN1, NFKBIE, CDKN1A, RGS16, TICAM1, NINJ1, IER5, CD83, FOSL2, ID3, STX1A, IRF7, PER2, CEBPD, PTBP2, H2BC9, RND1, PIM1, GADD45B, PLAU, UPP1, EFNA1, MT1HL1, H2BC7, BIRC3,
H2BC6, SAT1, GADD45A, PPP1R15A, RRAD, PHLDA2, SIK1, VEGFA, NUP58, MAFF, TOB2, TUFT1, GTF2B, HLA-DQA1, NR4A3, IRF9, NEDD4L, TNFAIP3, COMP, KLF5, GCH1, BHLHE40, IGF2BP3, ICAM1, MT1H,
ATF3, LDLR, TRIB1, DNAJB9, H2BC21, TNIP1, F2RL1, MAP1LC3B, CRY1, MT1X, RGCC, H2BC12, JAG1, MAP3K8, SERPINB2

Decreased expression (109):
- ABCC4 (ATP binding cassette subfamily C member 4 (PEL blood group))
- ADD3 (adducin 3)
- AGPAT5 (1-acylglycerol-3-phosphate O-acyltransferase 5)
- AKR1C2 (aldo-keto reductase family 1 member C2)
- AKR1C3 (aldo-keto reductase family 1 member C3)
- ANXA4 (annexin A4)
- ASCC3 (activating signal cointegrator 1 complex subunit 3)
- ASPM (assembly factor for spindle microtubules)
- ATIC (5-aminoimidazole-4-carboxamide ribonucleotide formyltransferase/IMP cyclohydrolase)
- AURKA (aurora kinase A)
- B3GNT1
- BEX1 (brain expressed X-linked 1)
- BIRC5 (baculoviral IAP repeat containing 5)
- BUB1 (BUB1 mitotic checkpoint serine/threonine kinase)
- C6orf62 (chromosome 6 open reading frame 62)
- CCNA2 (cyclin A2)
- CCNF (cyclin F)
- CCNG1 (cyclin G1)
- CDKN3 (cyclin dependent kinase inhibitor 3)
- CKAP2 (cytoskeleton associated protein 2)
- CLIC4 (CLIC family member 4)
- CPNE3 (copine 3)
- CXCL12 (C-X-C motif chemokine ligand 12)
- DEPDC1 (DEP domain containing 1)
- DHFR (dihydrofolate reductase)
- DLGAP5 (DLG associated protein 5)
- ERBB3 (erb-b2 receptor tyrosine kinase 3)
- FGFR3 (fibroblast growth factor receptor 3)
- FOXM1 (forkhead box M1)
- GGH (gamma-glutamyl hydrolase)
- GPI (glucose-6-phosphate isomerase)
- GTF3A (general transcription factor IIIA)
- GTSE1 (G2 and S-phase expressed 1)
- GUCY1A1 (guanylate cyclase 1 soluble subunit alpha 1)
- HMMR (hyaluronan mediated motility receptor)
- IARS2 (isoleucyl-tRNA synthetase 2, mitochondrial)
- ICMT (isoprenylcysteine carboxyl methyltransferase)
- IMPA2 (inositol monophosphatase 2)
- IPO5 (importin 5)
- JADE2 (jade family PHD finger 2)
- JPT2 (Jupiter microtubule associated homolog 2)
- KANK2 (KN motif and ankyrin repeat domains 2)
- KIF11 (kinesin family member 11)
- KIF20A (kinesin family member 20A)
- KIF23 (kinesin family member 23)
- KIF4A (kinesin family member 4A)
- KPNB1 (karyopherin subunit beta 1)
- KRCC1 (lysine rich coiled-coil 1)
- LASP1 (LIM and SH3 protein 1)
- LBR (lamin B receptor)
- LYPLA1 (lysophospholipase 1)
- MAD2L1 (mitotic arrest deficient 2 like 1)
- MAGED1 (MAGE family member D1)
- MRPL19 (mitochondrial ribosomal protein L19)
- MTIF2 (mitochondrial translational initiation factor 2)
- NDC1 (NDC1 transmembrane nucleoporin)
- NDC80 (NDC80 kinetochore complex component)
- NES (nestin)
- NME4 (NME/NM23 nucleoside diphosphate kinase 4)
- NQO2 (N-ribosyldihydronicotinamide:quinone dehydrogenase 2)
- OIP5 (Opa interacting protein 5)
- P4HB (prolyl 4-hydroxylase subunit beta)
- PARP1 (poly(ADP-ribose) polymerase 1)
- PBK (PDZ binding kinase)
- PKP4 (plakophilin 4)
- PLK1 (polo like kinase 1)
- PON2 (paraoxonase 2)
- PPA2 (inorganic pyrophosphatase 2)
- PPM1H (protein phosphatase, Mg2+/Mn2+ dependent 1H)
- PRC1 (protein regulator of cytokinesis 1)
- PROM1 (prominin 1)
- PRUNE2 (prune homolog 2 with BCH domain)
- PSPH (phosphoserine phosphatase)
- PXDN (peroxidasin)
- QARS
- RACGAP1 (Rac GTPase activating protein 1)
- RAD21 (RAD21 cohesin complex component)
- RBPMS (RNA binding protein, mRNA processing factor)
- RPA1 (replication protein A1)
- SAMM50 (SAMM50 sorting and assembly machinery component)
- SEL1L3 (SEL1L family member 3)
- SLC1A1 (solute carrier family 1 member 1)
- SMC2 (structural maintenance of chromosomes 2)
- SORD (sorbitol dehydrogenase)
- SPC25 (SPC25 component of NDC80 kinetochore complex)
- SSR1 (signal sequence receptor subunit 1)
- STEAP1 (STEAP family member 1)
- SUCLG2 (succinate-CoA ligase GDP-forming subunit beta)
- SUV39H1 (SUV39H1 histone lysine methyltransferase)
- TBC1D16 (TBC1 domain family member 16)
- TM9SF2 (transmembrane 9 superfamily member 2)
- TMED2 (transmembrane p24 trafficking protein 2)
- TMPO (thymopoietin)
- TOP2A (DNA topoisomerase II alpha)
- TPX2 (TPX2 microtubule nucleation factor)
- TRIM14 (tripartite motif containing 14)
- TRIP13 (thyroid hormone receptor interactor 13)
- TSPAN13 (tetraspanin 13)
- TSPAN8 (tetraspanin 8)
- TTC3 (tetratricopeptide repeat domain 3)
- TUBB (tubulin beta class I)
- TUBG1 (tubulin gamma 1)
- TWF1 (twinfilin actin binding protein 1)
- UBR7 (ubiquitin protein ligase E3 component n-recognin 7)
- UCHL1 (ubiquitin C-terminal hydrolase L1)
- UNC13B (unc-13 homolog B)
- WDR1 (WD repeat domain 1)
- XPOT (exportin for tRNA)
- YME1L1 (YME1 like 1 ATPase)

Gene set: BRD-K04853698_-666_HT29_6.0_h_10.0_um
